Oxaliplatin_SNU-1
Homo sapiens, Harmonizome dataset Tahoe Therapeutics Tahoe 100M Perturbation Atlas

Oxaliplatin perturbation in SNU-1 cell line (Tahoe Therapeutics)

Set type: drug perturbation
Association: gene-drug perturbation associations by differential expression of gene following drug perturbation
Measurement: gene expression by RNA-seq

Increased expression (100):
EEF2, TMSB4X, PDE4D, PKM, EGFR, RPL3, HNRNPA1, EZR, HDAC9, SRRM2, EEF1A1, LOC112694756, HSPA8, GLI2, SPTAN1, DUSP4, MYO5C, NCEH1, PPP1R15A, MYH9, ZNF608, VCL, AMOTL2, GSE1, EEF1G,
ACTG1, MICAL2, LOXL3, PYGB, PRPF38B, NONO, ANXA1, SHC1, ARID1A, TACC2, TJP1, PTMA, PDGFC, MACROD2, NUMA1, FBLN2, ZMIZ1, GLI3, JUN, ENTPD6, CEP250, TNIP1, CPNE1, SFTPA2, RHOA,
SPTBN1, CITED2, HNRNPD, PLXNA1, TPM4, SERPINB1, CREB5, BRD2, HNRNPA2B1, MPRIP, RAB27B, B2M, SMAD6, SPRY2, SQSTM1, MINK1, AHNAK, PRG2, BRD4, MYL6, KMT2D, ARGLU1, SUPT6H, SOX9, GALNT5,
CAP1, EIF1, TOB1, KLF3, IRS1, CORO1C, PRRC2A, PLEC, AHCYL2, PRKDC, BNIP3, TPM3, MAVS, PRELID3B, SLC9D1, SEPTIN9, MLIP, NCOR2, ADAR, CDC25B, LDHA, PRDX2, YBX3, CD55, ARHGAP25

Decreased expression (100):
- GAPDH (glyceraldehyde-3-phosphate dehydrogenase)
- RBMS3 (RNA binding motif single stranded interacting protein 3)
- CPED1 (cadherin like and PC-esterase domain containing 1)
- SCD (stearoyl-CoA desaturase)
- HSPA5 (heat shock protein family A (Hsp70) member 5)
- HSP90B1 (heat shock protein 90 beta family member 1)
- INPP4B (inositol polyphosphate-4-phosphatase type II B)
- IMMP2L (inner mitochondrial membrane peptidase subunit 2)
- CACNB4 (calcium voltage-gated channel auxiliary subunit beta 4)
- GOLGA4 (golgin A4)
- B3GALT1 (beta-1,3-galactosyltransferase 1)
- CAMKMT (calmodulin-lysine N-methyltransferase)
- DLG1 (discs large MAGUK scaffold protein 1)
- PDE4B (phosphodiesterase 4B)
- EVI5 (ecotropic viral integration site 5)
- ERO1A (endoplasmic reticulum oxidoreductase 1 alpha)
- MTHFD1L (methylenetetrahydrofolate dehydrogenase (NADP+ dependent) 1 like)
- NFIA (nuclear factor I A)
- SBF2 (SET binding factor 2)
- RBPJ (recombination signal binding protein for immunoglobulin kappa J region)
- GBE1 (1,4-alpha-glucan branching enzyme 1)
- WSB1 (WD repeat and SOCS box containing 1)
- ZCCHC7 (zinc finger CCHC-type containing 7)
- NBEA (neurobeachin)
- GPHN (gephyrin)
- PNISR (PNN interacting serine and arginine rich protein)
- SLC38A2 (solute carrier family 38 member 2)
- BIRC6 (baculoviral IAP repeat containing 6)
- FNDC3B (fibronectin type III domain containing 3B)
- RBM39 (RNA binding motif protein 39)
- ZMYM2 (zinc finger MYM-type containing 2)
- FHIT (fragile histidine triad diadenosine triphosphatase)
- NEBL (nebulette)
- PARD3 (par-3 family cell polarity regulator)
- ECT2 (epithelial cell transforming 2)
- NF1 (neurofibromin 1)
- ASCC3 (activating signal cointegrator 1 complex subunit 3)
- TTC3 (tetratricopeptide repeat domain 3)
- ANKRD12 (ankyrin repeat domain 12)
- SLC1A3 (solute carrier family 1 member 3)
- SEC31A (SEC31 homolog A, COPII component)
- GNAS (GNAS complex locus)
- BRWD1 (bromodomain and WD repeat domain containing 1)
- NT5C2 (5'-nucleotidase, cytosolic II)
- LRPPRC (leucine rich pentatricopeptide repeat containing)
- PUM2 (pumilio RNA binding family member 2)
- MAP4 (microtubule associated protein 4)
- ADAM10 (ADAM metallopeptidase domain 10)
- GARS1 (glycyl-tRNA synthetase 1)
- MON2 (MON2 regulator of endosome-to-Golgi trafficking)
- JMJD1C (jumonji domain containing 1C)
- MSI2 (musashi RNA binding protein 2)
- RBM25 (RNA binding motif protein 25)
- TAF1D (TATA-box binding protein associated factor, RNA polymerase I subunit D)
- CAMK1D (calcium/calmodulin dependent protein kinase ID)
- ZNF292 (zinc finger protein 292)
- TTC28 (tetratricopeptide repeat domain 28)
- TAS2R14 (taste 2 receptor member 14)
- IARS1 (isoleucyl-tRNA synthetase 1)
- AHI1 (Abelson helper integration site 1)
- LPP (LIM domain containing preferred translocation partner in lipoma)
- GLS2 (glutaminase 2)
- MKLN1 (muskelin 1)
- TUT4 (terminal uridylyl transferase 4)
- ELOVL5 (ELOVL fatty acid elongase 5)
- SSBP2 (single stranded DNA binding protein 2)
- TMEM263 (transmembrane protein 263)
- EHBP1 (EH domain binding protein 1)
- AP3B1 (adaptor related protein complex 3 subunit beta 1)
- P4HA1 (prolyl 4-hydroxylase subunit alpha 1)
- SMNDC1 (survival motor neuron domain containing 1)
- HSPD1 (heat shock protein family D (Hsp60) member 1)
- MAP4K5 (mitogen-activated protein kinase kinase kinase kinase 5)
- DIAPH3 (diaphanous related formin 3)
- DIAPH2 (diaphanous related formin 2)
- ENOX1 (ecto-NOX disulfide-thiol exchanger 1)
- QKI (QKI, KH domain containing RNA binding)
- SETD5 (SET domain containing 5)
- MBD5 (methyl-CpG binding domain protein 5)
- NIPBL (NIPBL cohesin loading factor)
- PICALM (phosphatidylinositol binding clathrin assembly protein)
- ARL6IP1 (ARL6 interacting reticulophagy regulator 1)
- TMEM135 (transmembrane protein 135)
- LCORL (ligand dependent nuclear receptor corepressor like)
- SEC24D (SEC24 homolog D, COPII component)
- SUCO (SUN domain containing ossification factor)
- KMT2C (lysine methyltransferase 2C)
- HELZ (helicase with zinc finger)
- TPT1 (tumor protein, translationally-controlled 1)
- PDE10A (phosphodiesterase 10A)
- LMAN1 (lectin, mannose binding 1)
- EFNA5 (ephrin A5)
- FAF1 (Fas associated factor 1)
- USP34 (ubiquitin specific peptidase 34)
- TRPM7 (transient receptor potential cation channel subfamily M member 7)
- DCUN1D4 (defective in cullin neddylation 1 domain containing 4)
- AKAP9 (A-kinase anchoring protein 9)
- NAV2 (neuron navigator 2)
- COG6 (component of oligomeric golgi complex 6)
- CENPE (centromere protein E)
